CPC012 HA1E 6H-BRD-K45842176-10.0
Homo sapiens, Enrichr library LINCS L1000 Chem Pert

Set type: genes differentially expressed after treatment with a drug or compound
Resource: https://clue.io/

Up-regulated or higher (78):
- KCNMA1 (potassium calcium-activated channel subfamily M alpha 1)
- AAK1 (AP2 associated kinase 1)
- KAT8 (lysine acetyltransferase 8)
- DNMT1 (DNA methyltransferase 1)
- MPZL1 (myelin protein zero like 1)
- NOS2 (nitric oxide synthase 2)
- ZNF862 (zinc finger protein 862)
- CTBP2 (C-terminal binding protein 2)
- CYCS (cytochrome c, somatic)
- ADH5 (alcohol dehydrogenase 5 (class III), chi polypeptide)
- ASAP2 (ArfGAP with SH3 domain, ankyrin repeat and PH domain 2)
- CDH3 (cadherin 3)
- CYP2W1 (cytochrome P450 family 2 subfamily W member 1)
- CABP5 (calcium binding protein 5)
- TMT1A (thiol methyltransferase 1A)
- IREB2 (iron responsive element binding protein 2)
- ZWINT (ZW10 interacting kinetochore protein)
- ASRGL1 (asparaginase and isoaspartyl peptidase 1)
- PRPF18 (pre-mRNA processing factor 18)
- NOTCH1 (notch receptor 1)
- CD40 (CD40 molecule)
- PPP1R14B (protein phosphatase 1 regulatory inhibitor subunit 14B)
- EID1 (EP300 interacting inhibitor of differentiation 1)
- C5 (complement C5)
- CRBN (cereblon)
- DEXI (Dexi homolog)
- PDIA5 (protein disulfide isomerase family A member 5)
- IL6ST (interleukin 6 cytokine family signal transducer)
- SLC1A4 (solute carrier family 1 member 4)
- MICOS10P1 (MICOS10 pseudogene 1)
- ABI2 (abl interactor 2)
- CREB1 (cAMP responsive element binding protein 1)
- AKT3 (AKT serine/threonine kinase 3)
- CCKAR (cholecystokinin A receptor)
- SFRP1 (secreted frizzled related protein 1)
- IVD (isovaleryl-CoA dehydrogenase)
- NR3C1 (nuclear receptor subfamily 3 group C member 1)
- ELK4 (ETS transcription factor ELK4)
- SNCA (synuclein alpha)
- PARD3 (par-3 family cell polarity regulator)
- ZNF329 (zinc finger protein 329)
- KRT31 (keratin 31)
- BCKDHB (branched chain keto acid dehydrogenase E1 subunit beta)
- PPFIBP2 (PPFIB scaffold protein 2)
- CEP76 (centrosomal protein 76)
- ERLIN1 (ER lipid raft associated 1)
- MARS1 (methionyl-tRNA synthetase 1)
- ARHGAP28 (Rho GTPase activating protein 28)
- OPRM1 (opioid receptor mu 1)
- CPD (carboxypeptidase D)
- GRID2 (glutamate ionotropic receptor delta type subunit 2)
- NOTCH2 (notch receptor 2)
- CD84 (CD84 molecule)
- SYNRG (synergin gamma)
- KEL (Kell metallo-endopeptidase (Kell blood group))
- DOCK6 (dedicator of cytokinesis 6)
- SLC27A3 (solute carrier family 27 member 3)
- CTF1 (cardiotrophin 1)
- CXCL2 (C-X-C motif chemokine ligand 2)
- CDHR1 (cadherin related family member 1)
- DAPK1 (death associated protein kinase 1)
- ZNF821 (zinc finger protein 821)
- C2CD5 (C2 calcium dependent domain containing 5)
- EXD3 (exonuclease 3'-5' domain containing 3)
- TBC1D1 (TBC1 domain family member 1)
- MAN2B1 (mannosidase alpha class 2B member 1)
- PTK2B (protein tyrosine kinase 2 beta)
- PPIA (peptidylprolyl isomerase A)
- KCND3 (potassium voltage-gated channel subfamily D member 3)
- SLC26A1 (solute carrier family 26 member 1)
- JUN (Jun proto-oncogene, AP-1 transcription factor subunit)
- TACC2 (transforming acidic coiled-coil containing protein 2)
- IFNAR1 (interferon alpha and beta receptor subunit 1)
- ZWILCH (zwilch kinetochore protein)
- HSD17B11 (hydroxysteroid 17-beta dehydrogenase 11)
- ADCY2 (adenylate cyclase 2)
- RBM15B (RNA binding motif protein 15B)
- DBH (dopamine beta-hydroxylase)

Down-regulated or lower (45):
ADAMTS9 AGL ANXA11 API5 ARHGAP15 ASGR2 ATXN7L1 BABAM2 BZW1 C6orf62 CCDC33 CCL5 CDC14B CDK10 CLASP2 CLDN7 DCAF6 DCP1A DKFZP434A062 DNPH1 DPY19L2P2 EHMT1 EID1 ENPP1 EPB41L1
EPHA3 FAM234B FAT1 FUT9 GGCX HLA-DRA IL1R1 IPO7 ITGA2B KCTD5 KNOP1 LDAH NALF2 NIPSNAP1 POLR1HASP SOX4 ZNF839 ZPBP ZSCAN12 ZYX
